Screen: Cell-essential genes in Detroit 562
Species: Homo sapiens
Database: BioGRID ORCS
Description: To identify gene hits at an FDR < 0.05, ORCS estimated FDRs for the CERES Avana dataset using customized gold-standard positive and negative sets of genes. The custom positive set included genes essential in at least 90% of cell lines in both the CERES Avana dataset (PMID:29083409) and the 10 lines included in Bertomeu et al. (PMID:29038160). The custom negative set included genes essential in zero cell lines from one of the two datasets and in <=10% of the other dataset.
Cells: Detroit 562 (Lymphoma or Leukaemia Cell Line)
Setup: Timecourse, 21 Days
Phenotype: cell proliferation
Library: Avana (CRISPRn, knockout, Cas9)
Format: Pool, negative selection
Genes scored: 17670
Analysis: CERES
Hit criterion: Score.2 (FDR) < 0.05
Study: Meyers RM (2017), PMID 29083409

Hits (1329):
RAN, SARS1, PSMB3, RRM2, PSMD7, KIF11, KPNB1, PCNA, SNRNP200, SF3A1, SNRPB, SNRPD1, SNRPF, SMU1, TXNL4A, VPS25, PLK1, POLR2L, CDK1, MYC, COPB1, RPA2, PSMA3, CDC20, POLR3A,
RPL23, PSMA6, LSM2, PSMD14, PSMA1, RPS20, RPL37, SNRPA1, SNRPE, DONSON, SNRPD2, CCT3, NCAPG, PSMA5, RPL12, SF3B5, RPS11, ETF1, RNGTT, EIF4A3, EEF2, RUVBL1, SFPQ, TBC1D3C, SS18L2,
WEE1, ESPL1, RRM1, RNPC3, GINS2, PSMB4, SF3B3, PPP2R1A, PTPN23, RBM8A, NEDD1, HNRNPK, U2AF2, ANKLE2, HSPA5, POLR2I, BUB3, RPL11, POLR2A, PFDN2, CHEK1, SF3B4, CDCA8, XAB2, CDC7,
NUS1, TOP2A, CLTC, FAU, SPC24, PRPF38A, GSPT1, CDC45, CDC27, ATP6V0C, RPL4, TUBB, SBDS, RPS13, RPS9, SF3B1, PSMD6, RUVBL2, POLR2J, RPL27, HAUS1, DNAJC17, PAFAH1B1, NAPA, RPS6,
ZMAT2, PSMD3, CHMP2A, RPA1, ATP1A1, MMS22L, CDC123, GINS1, GEMIN5, WDR43, PUF60, CDC16, VCP, CHMP6, EIF2S1, PSMB6, MASTL, PSMA7, PCBP1, ANAPC4, PRPF31, ATP6V1B2, SRSF3, NUP205, POLR2C,
LUC7L3, COPG1, UBL5, CDC5L, ANAPC11, ZNF830, NDC80, SF1, DDB1, YRDC, DYNLRB1, RBM22, CRNKL1, RPL18, FARSB, ATP6V0B, RACK1, CCT4, CENPW, POLR3K, IK, CHAF1B, SUPT6H, DPAGT1, NUP43,
PRPF38B, RPL10A, RPAIN, DTYMK, DHX8, BUD31, SPC25, XPO1, DHDDS, RPL9, PHF5A, COPA, NSF, POLR3B, LTO1, SNU13, MTBP, BRF2, SUPT5H, RPL35, PRPF19, CCND1, POLR1C, CRCP, POLE2,
RPS16, PRELID1, PPP1R2, RPS19, DBR1, TCP1, TPX2, LSM7, CDC23, TBCB, CHERP, CLNS1A, RPS29, TBC1D3H, PPWD1, RPAP1, EIF3G, SF3A2, POLR2D, RPL36, PSMB2, BCL2L1, POLR3H, EIF2B3, NUDT21,
NUP93, PFDN1, RFC2, SYS1, KIF18A, YJU2, EIF3A, CCNA2, PSMD1, TUBGCP2, DDX49, RPL32, SNRNP70, ANAPC2, GPN1, CFAP298, DDX41, NARS1, PSMA2, COPB2, ATP6V1F, TIMELESS, PSMD4, RPLP2, RACGAP1,
SNAPC1, WBP11, POLD3, MAT2A, ZPR1, RPLP0, USP5, KARS1, CKAP5, FBL, CNOT3, PRPF8, POLE, PSMC5, SNRPG, PFDN6, SON, RPL24, CCT2, SF3B2, KIF23, SBNO1, RPAP2, UBC, HAUS5,
UBR4, ATP6V1G1, CDCA5, SCAP, THOC1, SMC4, MED30, GINS3, MED11, INTS3, CNIH4, PCBP2, ST20-MTHFS, EFTUD2, YARS1, AARS1, DUT, RPL7A, ZNHIT2, INTS9, SAP30BP, SNAPC5, POLR2E, RPL17, EIF3CL,
EEF1A1, NIP7, ATP6V1A, RBM25, WDR82, H2BC11, NUF2, SMC2, RPS25, SRSF2, KCMF1, INTS11, PSMA4, MAK16, UTP15, SDE2, U2AF1, RPL14, HNRNPC, LRR1, ALG11, UTP4, PPP1R8, ARIH1, RBM39,
NXF1, SRSF7, NCBP2, RPL3, USP8, CDK7, TBCC, RPS15A, SNW1, ARCN1, CMPK1, NFS1, RFC3, CDT1, CHMP5, PDRG1, RPS8, RPS28, TUT1, GPN3, NUP85, BUB1B, STAMBP, NUP133, ELOB,
TRMT112, RPS24, WNK1, ARL2, TTC27, HEATR1, RPL8, ZNF207, KANSL3, RPL27A, RPL19, BUD23, CACTIN, CSNK2B, SNRNP25, AURKA, SMG1, GUK1, WDR75, NOP56, LSM8, DHX37, PDCD11, NELFB, DDX56,
CCNB1, NACA, DYNC1H1, RPS17, YKT6, CPSF4, POLR2B, UXS1, ORC6, MCM7, RPL5, POLR2F, EIF3D, WDR74, WARS1, URI1, POP5, RABGGTA, GPN2, RAD21, VHL, AIRIM, ECD, NVL, SEC13,
SNIP1, RPP21, HSPA9, SNRPD3, PRC1, MTREX, PMF1, FOXD4, PRIM1, ATF4, CENATAC, TUBG1, BORA, HMGCS1, TICRR, PPP2CA, SLC7A6OS, SLU7, CDC6, ACTL6A, TMED7, DARS1, SF3A3, RPS12, PSAT1,
ISY1, TRRAP, TRAPPC8, ALDOA, GTF2B, GARS1, POLR3F, SGO1, COPS6, TOMM22, TOMM40, HSPE1, FBXO5, POLR1A, DAD1, RNF4, RPS14, DDX47, CWC22, EIF5, BIRC5, RPL7, RPL38, MIS18A, CARS1,
HAUS6, H3C15, PSMD11, PSMB5, JAZF1, EIF3B, DCTN6, RGPD6, PRPF3, SENP6, PPP1R12A, FAM86B1, MCM5, NCBP1, KIN, EBNA1BP2, SNRPC, CDK9, RABGGTB, YARS2, RMP64, SEH1L, PSMG4, HECTD1, THOC7,
DDX55, PSMC6, AKIRIN2, PRPF6, ACTR2, RPS2, RPS27A, PSMD12, MED8, GTF3A, MAD2L2, POLR2G, PSMD2, RPS3, POTEG, FMC1-LUC7L2, EIF3I, USPL1, ATP2A2, TANGO6, PAXBP1, THOC3, RBBP5, SUPV3L1, SAP18,
SMC3, MTOR, XRCC6, PDCD2, GBF1, SNAPC2, DHX15, RSL24D1, ERH, RPL15, NOTCH2NLA, CCDC174, RRP12, HNRNPM, KRABD5, GRPEL1, CTCF, SLC39A7, SEC61A1, TSR1, BYSL, USP36, WDR7, KLC2, DYNC1I2,
PSMD8, SRBD1, PSMC1, UBTF, AQR, NOL10, ECT2, NEDD8, BCLAF1, TSG101, TARS1, IMPDH2, RPP30, RAB6A, RRS1, ELL, HYOU1, SRSF1, TERF2, ZBTB11, TGS1, EIF1AD, RPL13, GGTLC2, INTS5,
RAE1, TUBB8, EEF2KMT, GINS4, KTI12, CHORDC1, CSE1L, PMPCA, CDC37, SRSF10, MCM2, ALG2, CHAF1A, YPEL5, NLE1, NOL9, CHCHD1, PSMC3, CTDP1, DNAAF10, POLR3E, UBAP1, SRP54, RRN3, RPP40,
BRD4, SMN2, SYMPK, WDR5, SNRNP27, MARS1, DHX33, TAF6, RPL26, RPN1, PRPF40A, PPP1R15B, CIAO3, NOC3L, KRTAP5-7, TNPO3, MVK, ADSL, ACTR1A, PC, ALG14, POLR1F, SAE1, DDX23, EPRS1,
CENPK, ISCU, RPL37A, PPP1R10, MED26, GNL2, BMS1, CPSF6, SYF2, TAF6L, VPS18, DCTN3, PPIL1, HMGCR, RSL1D1, RBMXL1, PAF1, UBR5, TAF1C, SART3, COG3, FEN1, SNRNP35, POLR2K, RBM14,
RPN2, TBCA, PCNX3, EMC7, NUTF2, INTS1, DNM2, SACM1L, ROMO1, NFYC, UTP20, TIMM10, VPS28, TLN1, NUP98, TRNT1, NOP58, NIFK, PSMD13, TRIAP1, NAA15, BRF1, CFLAR, SIN3A, CEP131,
GRB2, UBE2N, SMG5, SF3B6, PMPCB, RBM17, RPL31, RFT1, DNAJC9, MCM3AP, GTF2E1, XRN2, NOP2, LSM3, IMP3, ANAPC1, AURKB, NUP62, RPS5, COPZ1, NCAPD2, EXOSC4, PELO, PSMB1, WDR12,
MAD2L1, PPA1, TRAPPC3, CPSF1, DDOST, QARS1, RPL6, SSU72, RPS3A, PELP1, GTPBP4, NOB1, EMC3, INCENP, PAK1IP1, EIF4A1, NAA50, DBF4, NUP54, CHMP7, ZNG1B, WDR77, POLR3D, EPN3, MCM4,
NPLOC4, TAF5, PDCD6, TRAPPC4, NUP155, PWP2, NUP88, HARS1, U2SURP, PCF11, TXN, MTPAP, SNAPC3, INTS7, WDR3, URB1, AFG2B, IARS1, MRPL10, VPS41, BDP1, HINFP, SRSF11, KAT8, PHB2,
WDR26, COPE, AHCTF1, NRBP1, TSC22D2, RPP14, SNF8, PAM16, MED17, RPS23, UBE2L3, GAPDH, ARRB1, TSEN54, TRAPPC1, EXOSC6, PSMC2, RIOK1, RNPS1, AK6, ANAPC15, NUP107, RPS15, DDX10, DCTN5,
CLP1, ARGLU1, CCT8, RAD51D, STX4, WDR18, CTR9, IPO13, PPARGC1B, IFITM3, PRRC2A, NFKBIE, DHX16, TICAM2, AGAP6, PPP1CA, UQCRH, SNRNP40, PHB1, BRK1, OR1D2, RPL23A, CIAO2B, ANLN, POLR2H,
ERBB2, NOP9, NUP153, EWSR1, EP400, COPS5, CIAO1, RPA3, CEP192, PRELID3B, ELP5, EIF2B4, MED9, RAD51, PABPC1, CAP1, GTF2A2, PSMG3, RCC1, RBM28, SERBP1, RHOA, SYT15, DMAP1, PFDN5,
OR4F4, PIK3CA, UPF1, RBM42, ELP1, RPLP1, NPB, ACTR10, XPO5, EXOSC2, AFG3L2, ZNF559, CUL2, FCF1, PRMT5, PTPA, POU5F1B, SPOUT1, TOPBP1, TPR, OTOP1, DDX18, WDR55, ABCE1, UPF2,
SMG6, GOLGA8K, NCKAP1, HNRNPH1, AP2S1, SART1, TPP2, RPS7, GTF2F2, PRMT1, NUP160, LYRM4, RPSA, AHCY, MRPL27, MRTO4, ELP6, PLRG1, ARMC7, IPO7, STRAP, PRPF4, CSTF3, SETD1A, FAM25G,
DCLRE1B, H2BC6, CHMP3, TRAIP, TAMM41, TUBA1C, MPHOSPH10, ATP6V1H, PHAX, STRIP1, SEM1, GMPS, ITGA3, ZNF492, PPRC1, EIF2B2, BANF1, VPS37A, RIOK2, TBCD, XRN1, CRKL, SRP14, RPS27, TRIM49C,
MRPL21, BOP1, H2AZ1, DDX20, TUBGCP4, SPDL1, ORC1, CPSF2, ZFC3H1, NPIPA1, CHMP4B, EIF3E, WDHD1, SMNDC1, CSTF1, HAMP, VPS51, VIRMA, EXOSC8, TMEM258, TIPIN, EPOP, GGPS1, MOK, OR1E2,
OSGEP, LONP1, SPTSSA, HIRA, MRPL49, KMT2D, EXOSC10, ESS2, CENPN, UBQLN4, SKA3, RELA, STX5, DDX42, MED6, KRI1, RPE, NUDT4, SEC16A, TUBGCP5, COPS4, NOP16, DNAJB12, RBAK-RBAKDN, NUDC,
H2BC13, EIF4E, METAP2, NOL6, RMND5A, SSRP1, F2, TONSL, ABCF1, MST1, ARGFX, SRRM1, CASC3, DNM1, INTS4, MCL1, TERF1, SHQ1, SMARCE1, TINF2, SUGP1, BUD13, YJU2B, PITPNM1, ACTR1B,
ALG1L1P, PLA2G10, XYLT2, CMTR1, AARS2, TNNT2, LINC03124, SCD, PSMG2, EEF1B2, POLR3C, HMGN2, DDX19A, ZFP69B, RANBP2, VPS33A, CHCHD4, KAT5, NCAPG2, EXOSC7, RBM19, PI4KA, GTF2H4, EIF3H, HAUS4,
VMA12, TSPYL5, PABPN1, CUL1, BIRC6, FOXL2, UFD1, ZC3H8, PPP1R7, RANGAP1, UBE2H, RPL18A, ANKRD20A2P, C8orf33, MED18, SGF29, OTX1, EFL1, USP7, NHLRC2, MAD2L1BP, STXBP1, EIF4G2, RBBP4, MAGOH,
NDOR1, CTPS1, TULP1, INS, RAD9A, MFAP1, SCFD1, TPBGL, SRPRA, NRF1, CDK6, DTL, RNMT, UBA2, H2AC20, TAF7, CDAN1, GCN1, RPF1, GOLGA6A, ALYREF, RRP15, PPIL4, NMD3, COPS3,
IMP4, NPAS4, SASS6, EIF6, SMARCB1, ACTR8, MMP10, KRTAP5-9, ATP6V1E1, ERCC2, DDX24, BRMS1, BSCL2, RPS18, PCID2, PDAP1, LSG1, POLR1H, PRKRA, RCOR1, VARS1, FADD, TYMS, CRIPTO, CAPZB,
GJA3, CCDC86, GLE1, CCAR1, NOC4L, NCAPD3, PHGDH, FNTB, COX17, ANKRD36, NSA2, ATP5MF, LSM6, CPSF3, PSMG1, CENPT, CIAPIN1, OSTC, NOM1, OVCA2, TTF2, AFG2A, AQP7, KRR1, RHOQ,
H2AC12, SOD1, METTL16, PYROXD1, DSN1, NRDE2, INTS6, MAP3K11, CDC73, POLR1B, NMT1, TMA16, DDN, ZMAT5, SPATS1, PKMYT1, ZNF317, ITIH4, SIPA1, CEP43, MVD, LTB4R2, HYPK, UBE2C, RPAP3,
CUL7, EIF4B, FAM133B, NUP214, MTRNR2L8, NELFA, MDN1, P2RY6, SDHAF2, ISCA2, TTK, NPAT, JMJD6, EIF3M, CCT6A, GRWD1, FBLIM1, RBM15, ANAPC5, POP1, NCAPH, KCNA10, COPS8, RSRC2, RUMY2,
C1QTNF4, ADAR, RBM33, UBE2M, GMPPB, EXT2, GPR61, DNAJC8, SOX15, CCNH, SGPP1, DDX54, RBM23, SURF6, TEAD3, HSD17B12, IPO9, THAP12, NOP14, YAP1, POLA2, RPL7L1, SLC35B2, GSTT2B, BCAR1,
BIRC2, PPP4C, RNF14, CDC40, RPL41, BANP, METTL3, HAUS3, ZNF468, TMSB10, PFDN4, REEP1, PSMB7, NCR2, EPC2, ZNF676, LIN54, CNOT9, KIF20A, CDC42, MCM6, LARS1, SDHD, UBE2D3, CCDC59,
ZNF506, PPME1, CENPH, CPNE5, PREB, PPP2R3C, HDAC3, GOSR2, ARF1, KLF7, HSPD1, ARHGEF7, NUBP1, ZCRB1, MRPS21, TPM4, COX7C, SETD2, PPAN, TMEM184A, SLC25A10, AP1G2, TARDBP, MCM3, SYT12,
ABCG1, PPIH, STON1-GTF2A1L, KRT10, POLD1, RAC1, RFC5, GOLGA6L1, CACNB3, EIF2B1, LRRC37A3, RTF1, SPAG5, TOMM20, CSDE1, ILF3, TPT1, THOC5, H2BC4, P2RY2, HAUS8, RPS19BP1, NAT10, WDR24, ZNF407,
KDM2A, ATG2A, PPIE, LAMTOR2, NUP35, HNRNPU, SPCS2, VPS54, MED4, RBM48, NASP, DDX51, FGF10, H2AC4, TMEM170B, TACC3, PACS1, DPH3, SRP72, RCOR2, NDC1, RNF8, SNRPB2, CFL1, NBPF15,
CNOT1, SOX2, KRAS, MED22, KIF2C, MED1, EMC1, CXXC1, LCE1C, SCYL1, OIP5, NAE1, OR5K2, MMS19, KBTBD4, RNASEH2C, ZBTB17, TMED2, CINP, QRICH1, MNAT1, MAX, SRFBP1, ELP3, CTNNBL1,
DPY19L2, KNG1, OR11H1, RNF123, EXOSC3, VMP1, MRGBP, GRK2, FARSA, BUB1, ARPC4, HLA-C, CHRM4, PNN, WDTC1, TOP3A, OLFML3, COG2, CERCAM, MRPL53, ACTB, PSMC4, TADA3, EIF3F, VSTM5,
TRNP1, DPM2, UFM1, ARFRP1, GNG3, MIS18BP1, TUBGCP6, RPL34, SRP19, FDXR, SNAPC4, TRMT61B, SEC61G, TTC1, TMED8, DLG1, TFRC, RASL10A, LETM1, ZNG1C, TBC1D3B, BRIX1, SFTPB, PGS1, SNX32,
LENG8, H3-3A, MZT1, ING3, DDX6, MSTO1, MLST8, CYCS, TOP1, HNRNPL, STXBP3, ST20, PDE4DIP, HGS, ESF1, ALG1, USP19, GSTP1, PPIA, ZNHIT6, OR2T3, DDX39B, KIFC2, NAGLU, ZNF692,
SPTLC1, RICTOR, BEGAIN, GTF2E2
